Set: Compound Moz Dlx5 Craniofacial GSE134608 5
Species: Mus musculus
Database: Enrichr library RNAseq Automatic GEO Signatures Mouse
Study: GSE134608
Set type: genes differentially expressed between conditions of a GEO RNA-seq study

Up-regulated or higher (250):
Tubgcp5, Six2, Myb, Ednra, Kntc1, Zfc3h1, Pcyt1b, Nfia, Wdfy1, Wfikkn2, Alkal2, Cyp27a1, Adam23, Gm20683, Postn, Wsb1, Ackr3, Kcne3, Nbl1, Sco2, Zbtb47, Hsd17b8, Nlgn3, Alx1, Vstm2b,
Tmem181b-ps, Wdsub1, Ccdc17, Hlf, Gpr4, Jun, Myo5b, Tmtc1, Zgpat, Wdr13, Astn2, Cacna1g, Tia1, Plxna3, St7, P3h3, 6820431F20Rik, Gm21972, Cacna2d1, Sez6l, Adamts19, Spock3, Sntb1, 2610005L07Rik, Gabbr1,
Atat1, Alcam, Pla2g4b, Cdc50b, Irx2, Kcnb1, Plekha4, Lekr1, Zxda, Erlec1, Slc60a2b, Zfand4, Zbtb4, Edil3, Fzd10, Pfkfb2, Kat2b, Kcp, Crebzf, Zmym6, Cpne9, H2ac4, Zfp512b, Mapk8ip3, Cldn1,
Cdc42ep3, Cdkn2aip, Btbd8, Kcnj2, Pdgfc, Fanca, Rbmx, Doc2b, Arhgef9, Pcdhb17, Ttll10, Rad54b, Rnf150, Spata31f1b, Wnt10b, E130114P18Rik, Nhlrc3, Gm20521, Creb5, Robo2, Prkag2, Slc2a4, Cdk19, Runx2, Hs3st1,
Itpka, Gimap9, Sh3gl3, Sema4g, Abcc5, Gjb6, Ngfr, Foxl1, Mtmr11, Gria1, Ltbp4, A830018L16Rik, Ryr1, Gm2223, AW549877, Runx1, Bmp1, Sema5b, Apcdd1, Col16a1, Fez1, Lzts1, Nap1l2, Cacna1h, Vcam1, Gpc2,
A930033H14Rik, Cers3, Fxyd3, Elf5, Zbtb6, Sema6c, Smarcc2, Thbs3, Adamts10, Tnfaip8, Ndfip2, Ints6l, Vegfa, Ddr2, Tmem35a, Zfp101, Sim2, Tfap2c, Islr, Ccdc126, Azin2, Tnfaip6, Msh5, Syngap1, Gxylt2,
Pmaip1, Slc6a4, Wdr86, Zfta, Slitrk6, Tspan11, GM42688, Col24a1, Pcdhb5, Ppp1r17, Hspb1, Grhl3, Gm10073, Fnbp4, Pgam2, Cdh24, Lix1, Zfp612, Igf1, Sema3f, C1ql1, Dlk2, Nhlrc1, Gm21092, Epha4,
Ddit4, Gpr162, Rps12-ps9, B3gnt8, Col6a3, Gm45234, Fblim1, Phldb3, Ptprs, Pappa, Stra6, Rusc2, Cacng7, Cxcl14, Cul9, Gm4294, Cd9, Ahr, Tmc3, Pik3r3, Pigc, Nlgn2, Lgi1, Eya4, Ap4b1,
GM20721, Emilin2, Bcl11b, Gm8113, Ndnf, Il10ra, Slc22a17, Axin2, Ndst4, Bcl11a, Pyroxd1, Gm3411, Irx3, Mertk, BC030336, Pax9, Gm15452, Scarf2, Triqk, Cyp7b1, Paxbp1, Gm45015, Tcirg1, Ccdc150, Szt2,
Fzd4, Cebpa, Ccng2, Col6a2, Gli1, Qpct, Fibin, Dmrt2, Mylip, Tmem184c, Glb1l, Adcy4, Pcdhgb6, Zfp513, Cntrob, Zfp276, Sned1, Lipo2, Gm10548, Crispld2, Rab36, Dclk2, Scube1, Hyi

Down-regulated or lower (250):
Mcrip2, Mthfd2, Dars2, Rpl23a-ps3, Smyd1, Ints9, Asb4, Pmm1, Ppp2r1a, Mbd3, Gfm2, Ccdc62, Wfikkn1, Elovl1, Cars1, Cpt2, Gm12918, Gm8349, Sox13, Oxa1l, Rtca, Prdx6, Ddx54, Kars1, Exosc1,
Nudt19, Ahcy, Dhcr7, Csn3, Sap18, Cpne8, Pigs, Tmod1, Ppp6c, Hcls1, Gyg1, Cdca7l, Rpl30-ps10, Phf5a, Babam1, Nubp2, Tpi1, Nudc, Rpl23, Afg3l1, Gm16409, Baiap2l1, Ldha, Noc4l, Fam185a,
Gpx3, Rpl28-ps1, Aplnr, Bccip, Itgb7, Poglut3, Pigt, Cdr2l, Cct8, Cycs, Ddi2, Cox6a1, Ftsj3, Nol9, Carnmt1, Pals2, Dlx3, St3gal6, Gm3558, Mrip-ps, Cygb, Tufm, Atoh8, Eri3, Cdc42ep1,
Ccdc86, Lin28a, Desi1, Rrp1, Vegfb, Gm5611, Metrn, Optn, Gm27029, Ptcd2, Gm6565, Aldoa, Pgd, Gars1, Tymp, Aifm1, Slc25a5, Eif4a-ps4, Gm7336, Smagp, Srm, Gm4366, Ppa1, Rps2-ps10, Synb,
Tubb6, Lmo1, Tafa4, Pwp2, Plpp2, Twnk, Zbtb38, Gpr50, Ruvbl1, Hmga1, Pfn1, Tmem41a, Edn1, Rasip1, Prune1, Prmt7, Ddx27, Gpatch4, Dnajc2, Pgm2, Pnp, Noc2l, Kti12, Ssrp1, Tbl3,
Aldh1a3, Gm12286, Cthrc1, Psat1, Exo5, Tkt, Minpp1, Pabpc1, Rps27a-ps3, Hspa8, Eif3c, Hdgf, Ube2v1, Alyref, Eno1, Rpl31-ps9, Zfpm1, Tuba1b, Pdk3, Ddx18, Gtse1, Popdc2, Impdh2, Ak4, Dusp9,
Clns1a, Llph, Alpl, Abhd15, Hsp90aa1, Abcf1, Ddx24, Nsun2, Rnpepl1, Hspd1, Rtcb, Mtap, Mcm6, Gm2574, Parvb, Gsdme, Lap3, Eif3d, Grwd1, Asnsd1, Mogat2, Wdr3, Hspa9, Mvd, Thop1,
Gata6, Vamp3, Rftn1, Sgsh, Vac14, Spata2, Plvap, Aven, Slc61a1, Serpinc1, Gm7964, Lmx1a, Tmem97, Tgm2, Rps6ka1, Serpinf1, Eif4ebp1, Polr3b, Ppm1g, Fam3c, Ints14, Prelid1, Morc4, Cybb, Rhog,
Ybx3, Slc7a4, Pbdc1, Ptprz1, Rpl13-ps6, Acsl5, Gm5138, Prnp, Rufy1, Nolc1, Myc, Eif5a, Npm1, Plcg2, Gm12397, Atp5mc1, Aatf, Pa2g4, Chrna6, Hsp90ab1, Eprs1, Aldh9a1, Nucleolin, Rpl7a, Pop1,
Rpf2, Crb2, Rtl8a, Ildr2, Rpl36a-ps3, Mthfd1l, Dact2, Pfkl, Nars1, Foxi2, Pum3, Chst12, Larp7, Atic, Rrp15, Hopx, Olfm2, Pcdhga8, Rpl23a, Gm15427, Rsl24d1, Rpsa-ps10, Gapdh, Denr, Tnfrsf11a
